Rif1_KD_GDS4943_242_mouse_J1 embryonic stem cell (ESCs) line
Mus musculus (genes given as human orthologs), Harmonizome dataset GEO Signatures of Differentially Expressed Genes for Gene Perturbations

Study: GDS4943
Link: http://www.ncbi.nlm.nih.gov/geo/query/acc.cgi?acc=GDS4943
Set type: gene perturbation
Association: gene-gene associations by differential expression of gene A following perturbation of gene B
Measurement: gene expression by microarray

Increased expression (279):
ABCF2, ACBD7, ACRBP, ACSM5, ADAD1, ADAM20, ADAMTS12, ADAMTS20, ADM, AGMAT, AGMO, AMOT, ANKRD37, ANXA13, AOC3, AP3M1, ARG2, ARHGEF10, ATF5, ATP8B1, B3GNT9, B4GALNT1, BAZ1B, BNIP3, CADPS2,
CALB2, CAPN5, CCDC158, CCDC169-SOHLH2, CCDC172, CCN3, CCSER1, CD244, CD276, CD34, CDADC1, CERS3, CFH, CHST9, CLDN7, CLK2, CRABP1, CRIP1, CRYM, CTSC, CTU2, CXCR4, CYB5R4, CYP2C8, CYP2S1,
DAZ2, DDX41, DEAF1, DLX2, DMKN, DNAJB12, DUSP10, DUSP26, E2F5, EEF1B2, EFTUD2, EGLN3, EID1, EN2, ENHO, ENPP1, ERO1A, ETS1, FABP5, FABP7, FANCC, FGF6, FHL1, FMN2, FOXD4,
FSTL5, GABRA4, GATM, GBE1, GBP6, GJB6, GLIPR1L1, GNL2, GOLPH3L, GPD1L, GRAP2, GRIN3B, GRSF1, GSTA3, GSTK1, GSTO2, GTF2A1L, GUCA1A, H1-0, H1-2, H2BC10, H2BC17, H2BC5, H3C15, HEXB,
HEY2, HMGCLL1, HMOX1, HORMAD1, HOXC8, HOXD11, HPGD, HTRA2, IGFBP2, IKZF5, IL6, IRF4, ISY1-RAB43, ITM2A, ITPKC, IYD, KCNA1, KCNJ15, KCNQ3, KCTD11, KCTD12, KIAA1143, KLF15, KRT36, KRTCAP3,
KYAT3, LEFTY1, LEFTY2, LGALS3, LMAN1, LMAN2L, LMNB2, LOC100130301, LONRF3, LPO, LRFN5, MAEL, MAFF, MANBA, MCOLN3, MEA1, MEF2C, MGAT3, MICU1, MIX23, MLF1, MMP13, MOCS3, MPC1, MRPL13,
MRPL30, MTERF2, MYL11, NCF2, NDST1, NEFL, NIPAL2, NKX3-1, NTAN1, NTSR1, OPN1LW, OPRK1, P4HA2, PABPC4L, PAK6, PAPSS1, PCBD2, PCBP4, PCDH8, PCDHB16, PCK1, PDGFRL, PENK, PFN2, PGM1,
PIGV, PIM2, PIP4K2A, PLOD3, PNMT, POF1B, POLDIP2, POLR2D, PPP1R3G, PPP2R5E, PRDM2, PRKG2, PRPF38A, PRPH, PSAPL1, PSMB8, PYGL, RAB11FIP1, RAB40C, RAB8B, RALBP1, RANGRF, RASA4, RASSF6, RBM44,
RBM46, RETNLB, RGS2, RNF128, RNF133, ROBO2, RPL26, RPL7A, RTN1, S1PR2, SACK1F, SAMSN1, SERPINA1, SERPINB11, SERPINB4, SIRT1, SLC13A4, SLC15A3, SLC16A3, SLC18A2, SLC22A8, SLC25A31, SLC2A1, SMCO2, SMPDL3A,
SOD2, SOX8, SPACA7, SPINK5, SPZ1, SRSF1, SSH2, STEAP1, STRIP2, SULT1C3, SUSD1, SYCP1, SYCP2, SYNC, SYNE4, SYT16, TACC1, TAF9B, TANGO2, TBR1, TEX19, TFIP11, THSD7B, TM4SF20, TMBIM4,
TMEM167A, TMEM243, TMEM45A, TNFRSF10A, TNFSF8, TOR1B, TPH2, TPSG1, TRMT1, TRPC6, TSPAN11, TSPAN12, TTK, TTYH2, TUSC1, UBE2H, UFSP2, UGCG, UNC13D, UPP1, USP19, USP43, XPO4, ZBTB5, ZC3H12D,
ZMYND10, ZNF276, ZNF575, ZNF597

Decreased expression (192):
ABCC6, ABR, ACTRT3, ACVR2A, ADAMTSL3, ADIPOR2, AEBP1, AFG1L, ANO3, APBB1, APOD, ARSJ, ASB17, ATAD3A, ATG16L1, BARHL2, BCL2L1, BORA, CAPN1, CBLN4, CBR3, CC2D1B, CCBE1, CD200, CD82,
CHCHD6, CHIT1, CMTM5, CNOT6, COL4A1, COL4A2, COL5A2, COPS8, CREG2, CSF1R, DAGLB, DCAF12, DFFA, DHDDS, DNAAF6, DNAJA2, DPY19L2, DRD2, DUT, EBAG9, EFS, ENKD1, EPHA4, ERBB4, FAM135A,
FBXO16, FDXR, FGD2, GAB2, GDNF, GFOD1, GLRA2, GNAZ, GNG7, GPR65, GPX3, GSK3B, HADHB, HASPIN, HINFP, HOOK2, HPX, HS6ST1, HSD17B13, HTT, IBSP, IFI44, IGSF6, INHBC, INO80B,
INO80E, IRF2, ISL1, JUND, KBTBD11, KCNT2, KEAP1, KLHL2, KLHL29, KRT18, LAMA1, LAMC1, LRCH1, LTK, LYST, MAGEB1, MANF, MAPK13, MCM3AP, MCTP2, MESP2, MOB3C, MR1, MRGPRE, MRPL40,
MRPL51, MYOCD, NCBP2, NFATC2, NLRP5, NPR3, NRDC, NTNG1, NTS, NUTF2, NYNRIN, OGFOD2, OLIG2, PABPC5, PALM2AKAP2, PDCD5, PGM3, PHB1, PHLDB2, PINX1, PRICKLE1, PRPF18, PRPS1L1, RAB6B, RAI2,
RBMX, RGS13, RHBDD2, RIF1, RIMKLA, RMND1, RNASEL, RND3, RPS16, RPS21, RTCB, SAYSD1, SCN9A, SDC2, SDR16C5, SERTAD3, SFMBT1, SFTPB, SGCD, SLC29A4, SLC38A7, SLC40A1, SLC7A14, SMAD5, SMYD2,
SNX17, SORCS1, ST3GAL2, STARD3NL, STX5, SUCNR1, SVOPL, TAFA2, TAFA5, TAGLN, TBC1D24, TBCB, TBCEL, TFAP2C, TLE5, TMED9, TMEM232, TMEM50B, TNNI3K, TNRC6B, TOMM7, TOR1A, TRIM72, TTC8, TXNDC9,
UBE2D4, UNC13B, USP3, VGLL3, VPS53, VRK1, VSIG10, WT1, XRCC5, ZC3HC1, ZFYVE26, ZMAT3, ZMAT5, ZNF2, ZNF436, ZNF444, ZNF613
